Gene set: BRD-A00267231_HEMADO_PC3_24.0_h_10.0_um
Species: Homo sapiens
Database: Harmonizome dataset LINCS L1000 CMAP Signatures of Differentially Expressed Genes for Small Molecules
Set type: small molecule perturbation
Association: gene-small molecule associations by differential expression of gene following small molecule perturbation
Measurement: gene expression by L1000 assay

Increased expression (7):
- TRIB2 (tribbles pseudokinase 2)
- PTGS2 (prostaglandin-endoperoxide synthase 2)
- CKAP4 (cytoskeleton associated protein 4)
- RNASE1 (ribonuclease A family member 1, pancreatic)
- IGFBP5 (insulin like growth factor binding protein 5)
- CD36 (CD36 molecule (CD36 blood group))
- AQP3 (aquaporin 3 (Gill blood group))

Decreased expression (11):
SERPINE1, NNMT, IDI1, GGH, UGT2B28, SPRY2, SLC26A2, RPS11, ADD3, CCL19, MAP1LC3B
